# CPC014 SKB 24H-t5323840-10.0

Organism: Homo sapiens
Source: Enrichr library LINCS L1000 Chem Pert
Set type: genes differentially expressed after treatment with a drug or compound
Resource: https://clue.io/

Up-regulated or higher (25):
- AMDHD2 (amidohydrolase domain containing 2)
- AMOT (angiomotin)
- ANK1 (ankyrin 1)
- APC2 (APC regulator of Wnt signaling pathway 2)
- BBIP1 (BBSome interacting protein 1)
- BNC2 (basonuclin zinc finger protein 2)
- CAD (carbamoyl-phosphate synthetase 2, aspartate transcarbamylase, and dihydroorotase)
- CCND1 (cyclin D1)
- CD3E (CD3 epsilon subunit of T-cell receptor complex)
- CEP97 (centrosomal protein 97)
- CHMP6 (charged multivesicular body protein 6)
- CNMD (chondromodulin)
- DIAPH2-AS1 (DIAPH2 antisense RNA 1)
- DNAJC9 (DnaJ heat shock protein family (Hsp40) member C9)
- ERGIC3 (ERGIC and golgi 3)
- FZD1 (frizzled class receptor 1)
- HLA-DMA (major histocompatibility complex, class II, DM alpha)
- ITGA2 (integrin subunit alpha 2)
- LINC01565 (long independently transcribed non-coding RNA 1565)
- LY75 (lymphocyte antigen 75)
- PMM2 (phosphomannomutase 2)
- PTK2B (protein tyrosine kinase 2 beta)
- SCYL3 (SCY1 like pseudokinase 3)
- SH3BP5 (SH3 domain binding protein 5)
- WNT6 (Wnt family member 6)

Down-regulated or lower (31):
ADGRE5, ALDH7A1, ATP2B1, AURKA, BTF3P11, CEP164, CNOT6, CRIPT, CYP2A7, DECR2, EAF2, EFCAB11, ENPP1, EPAS1, GAPDH, GMFB, GREM2, HNRNPA3, KNG1, MAP2K2, MEIS3P1, MTMR7, NBR1, NCR3, NPHS1,
NPHS2, NR2E3, NRIP3, NRXN2, PLEKHH3, TESK1
